Organism: Homo sapiens
Source: Enrichr library LINCS L1000 Chem Pert
Set type: genes differentially expressed after treatment with a drug or compound
Resource: https://clue.io/

Up-regulated or higher (48):
EIF1B, ZNF83, RAD50, CRISP1, ITIH3, C2orf72, DPT, GNB5, BBIP1, DTX2, NPM1, BAG3, ATP6V0A2, CACNG5, KRT31, KIF15, ERG28, NAXD, CASQ1, ZNF821, CLCNKB, PDGFRL, LHFPL6, BTBD8, ATP5PF,
ZNF862, TAF1D, DUSP11, CHRDL1, MARS1, ASGR2, KAZN, CHCHD7, SNRPD3, INF2, APOC4, GHR, LMO4, IFNW1, APOOL, CYP2A6, SPAG1, CALY, ALG12, ABI2, TAF1A, BRCA2, PATJ

Down-regulated or lower (27):
CD164, RFC2, GATA3, MCOLN1, GNA15, ARHGAP33, CAPRIN1, ABLIM1, FGFR3, ZNF783, WASF3, EIF4G1, SLC27A3, IKBKE, NOS3, GNAQ, ATP6V0A1, CAPNS1, CDK7, BABAM2, MYCBP2, ZNHIT2, FAM53B, ATP6V1D, TSPAN3,
NOP14-AS1, COL4A1

Gene set: CPC003 HCC515 24H-ay 9944-10.0
